Perturbed factor: E2F2 (DataSet_03_414)
Species: Homo sapiens
Database: KnockTF
Method: differential expression after knockdown or knockout of a transcription factor or cofactor; direction is not given

Most changed genes, in the source's order (499):
CLCN1, SLC5A7, NOX1, INMT, KCNK3, PTPRH, PKLR, CCDC160, E2F2, APOA5, CCDC144NL, RSPH10B2, CCL5, LGR6, LRAT, LY96, EDNRA, CHST13, ACTL8, PTGER2, TRPC7, UGT1A8, CAMKV, WDR87, BEX1,
AIF1, STMN4, PKD2L1, GUCY2D, FAM153A, XAF1, SLAMF7, EIF4E1B, OMD, DDX25, TNFSF12, CTSS, SLC1A2, CSAG2, ABCA13, CXCR4, IFI27, ACADL, ACTBL2, OAS2, COL23A1, ADAMTS12, SCN2A, ABCG2, RHD,
CAND2, SPMIP6, PPP1R14D, KRT36, MAGEC1, KRT2, FAM153B, BDNF, GRAP, ARHGAP25, PRKG1, ST8SIA5, PADI1, ALPL, FAM151A, S100A14, KIAA1614, TPO, IL1R2, SPINK5, TLX1NB, OR52H1, CD44, KCNK7, KRTAP5-7,
LTK, SLC8A2, NLRP11, ADAMTS5, MAGEA11, NEK5, GDF5, GBP4, PHACTR1, SCGB1D2, DCLK1, LMAN1L, ST8SIA4, CXCL10, S1PR3, B3GNT5, RSAD2, SNORA30, IGSF21, SHISAL2A, CR2, MFSD2B, NRG2, PCDHB1, H1-3,
GRM4, GPR85, GIMAP7, CCIN, HHEX, FSHB, KRTAP5-9, KLRD1, CCDC38, NOS1, KL, TDRD9, CCDC154, ACAP1, CCR7, RAMP2, EMILIN2, NUDT10, P2RY4, TCEAL2, KCNB1, A2M, CYP4F12, SDR9C7, KCNJ9,
HRH2, RGS22, HTR3A, KRT20, NEXN, ACTG2, GIMAP8, IGFBPL1, SNX32, ADRA2A, IL27RA, CP, CACNB4, MAB21L4, CEND1, DUSP14, SAMD9L, ITGA9, GLIS1, DAB1, OLFML3, IVL, RXFP4, SERPINC1, AKT3,
LRP1B, RFTN2, IHH, UCN2, AGR3, CPVL, GSDMC, MORN5, FIBCD1, OBP2A, SLC18A2, ACRBP, KRT6B, F10, NYNRIN, MDGA2, SLC35F4, RIN3, EXD1, SNX20, CCL22, CTRL, LCAT, PTGER1, KCNA7,
SOX18, DDTL, RPS4Y2, SLC38A11, NPPC, TBX2, CLEC2A, SH3GL3, SPARC, IL1B, CCL8, SPNS2, NDP, CSRP2, TMC1, LAPTM5, HAPLN2, CAMK1G, HHLA2, CTNND2, PLAC8L1, STX11, ABCB5, TAL2, AFF2,
PIF1, RHCE, NPR2, NEURL3, CNGA1, SLC30A2, ASTN1, P2RY6, CIMAP1C, RIPOR3, SDR16C5, H2AC21, B3GNT6, OASL, MYO3B, HDAC9, H2AC14, H2AC16, FCGR2C, MYNN, RAET1L, SLC2A5, OSR1, FRZB, CCL20,
CXCL9, GLP1R, SLC22A7, SNORA20, TRIM74, CNTFR, OR13C2, RNF183, LRRN4CL, MMP10, POU6F1, TMT1B, ARHGAP9, SNORD9, RIOX1, NRXN3, BDKRB2, SNORD116-29, TMCO5A, SV2B, LGALS9, APOH, CLEC4M, CD79A, LYPD5,
CHGB, BMP7, AWAT2, GDPD2, H4C1, MEI1, IFIT1, CDC20, H3C11, CA4, MRC2, H3C13, H3C2, CIT, TMEM151A, GPNMB, IQGAP3, GIMAP6, IFI6, H1-5, FMOD, CAPN8, SIM1, MOXD1, LAMB3,
HSD3B1, SCHIP1, ST8SIA6, RFX4, ACER1, H2AC12, H2BC14, ZBTB12, BIRC5, CDCA3, KIF2C, IFIT3, UBE2C, SPC24, PIMREG, KIF18B, AMY2B, NRP2, LRRIQ4, EEF1A1P9, GALNTL6, PRDM6, OLAH, NLRP14, ADCY4,
LGALS3, ALOX12B, KLK1, ZCCHC18, CREB5, AURKB, ANTXR1, HASPIN, PTTG1, EME1, MCAM, H2BC17, H2AC13, CMYA5, UCA1, FOXM1, TGM5, NMU, E2F7, KIFC1, SYT11, IP6K3, SP8, FCN2, PCDH15,
IQSEC3, FGF7, STARD6, CEACAM6, TKTL1, SLC22A1, H2AC4, HROB, ESPL1, E2F8, PATL2, MYBL2, ASF1B, LYPD6B, BEND6, H2BC13, CENPM, CDCA8, MMP14, TCN2, CLIC2, GDF15, GLI3, PLK1, RAD54L,
DNAH12, TRPM5, SACK1D, KIF20A, CDT1, CDCA5, SANBR, FITM1, PLAC4, FRMD6, NEK2, NEAT1, GTSE1, PEG10, RPLP0P2, FAM131B, PKMYT1, FOS, TK1, H4C11, UGT1A3, H2AC17, PCLAF, SCN4B, CDKN1A,
RGMA, UHRF1, PRR11, TPX2, CFAP107, LRRC8C-DT, FCRL3, PLB1, STON1-GTF2A1L, EDAR, GLI2, UGT1A10, SCN11A, GNAT1, STAB1, MASP1, LRRC66, NEUROG2, PRSS12, IL15, GPM6A, MYOZ3, GPSM3, HLA-DRB1, CRISP1,
GABRR2, TXLNB, PRR15, CYP3A4, CFTR, RP1L1, FGF17, EGR3, KLHL38, MAMDC2, PALM2AKAP2, PHYHD1, PRRX2, MRC1, A1CF, HKDC1, PAPSS2, SPRN, WT1-AS, CACNA2D4, CD163, KLRG1, RHEBL1, KRT73, GLT8D2,
FREM2, KLHL33, NKX2-8, SERPINA3, FAM138E, HS3ST4, CLEC18C, SNORD91A, VTN, RPRML, ITGB3, FOXJ1, NPHS1, BMP2, FOXS1, LBP, DBNDD2, PLA2G3, SYN3, CSF2RB, IL2RB, DMC1, MIOX, MAGEB6, CDC45,
TUBGCP2, MCM10, PLEKHG1, CACNA1I, TROAP, TYMS, CDH7, CCNB2, DIO3, ZWINT, CENPA, NOS3, ORC6, UNC5A, CEP55, SHCBP1, PSRC1, DLGAP3, OAS1, H2BC11, CCNA2, H2AC11, EPB41L3, KIF4A, C18orf54,
ESCO2, SLC17A4, CDC25C, H2AX, NUSAP1, PCDHA6, TLE4, NGFR, EXO1, SPEF1, CDKN3, SFRP1, TYRP1, AURKA, ADA2, REG4, ASPG, RDM1, DSG4, C3, CAPN12, CENPW, IFI44L, GPX8
